Organism: Homo sapiens
Source: Harmonizome dataset Tahoe Therapeutics Tahoe 100M Perturbation Atlas
Set type: drug perturbation
Association: gene-drug perturbation associations by differential expression of gene following drug perturbation
Measurement: gene expression by RNA-seq

Increased expression (100):
SUPT5H TXNRD1 ERRFI1 HSP90AB1 MYH9 PABPC1 ANXA2 JMJD1C SFTPA2 P4HA1 SMAD3 EEF2 ACTN4 GARS1 ARRDC3 MATR3 YBX1 ZNF292 SPAG9 OGA NPM1 PLOD2 CRIM1 EIF3A ARHGEF12
MLF1 NAP1L1 TAF1D TMEM41B ANLN STAT3 LUC7L3 TRA2A RPS4X TPD52 XPO1 UAP1 PRKDC GPRC5A SCD MYOF APLP2 TBC1D8 FXR1 YWHAZ KDM3A ITGB1 MED13L SPATS2L APP
PAF1 TNIP1 RLF ARL6IP1 FTH1 ASAP2 TOP2A NAMPT SPTBN1 CALU GCNT2 NUCKS1 HDLBP NUP58 EPRS1 DGKD PLEC GOLGA4 CCNL1 RBPJ SNX14 IPO7 UBE2O EIF4A2 TSC22D2
ATP13A3 KMT2A RRP12 AFDN SBNO1 FLNB EIF4A1 IGF2BP3 BIRC2 RBM25 AHNAK CKAP5 RUNX1 UBR5 SF3B2 SUCO ECT2 SAMD4B NOP58 ICAM1 USP3 MFGE8 AP2B1 MARCHF6 KMT2C

Decreased expression (100):
- RPS16 (ribosomal protein S16)
- VIM (vimentin)
- VCL (vinculin)
- PTMA (prothymosin alpha)
- RPL35A (ribosomal protein L35a)
- KCNMA1 (potassium calcium-activated channel subfamily M alpha 1)
- FTL (ferritin light chain)
- GAPDH (glyceraldehyde-3-phosphate dehydrogenase)
- TMSB10 (thymosin beta 10)
- RPLP2 (ribosomal protein lateral stalk subunit P2)
- RPS8 (ribosomal protein S8)
- HSP90B1 (heat shock protein 90 beta family member 1)
- RPL37A (ribosomal protein L37a)
- THSD4 (thrombospondin type 1 domain containing 4)
- RPS25 (ribosomal protein S25)
- EGR1 (early growth response 1)
- UPP1 (uridine phosphorylase 1)
- RPS24 (ribosomal protein S24)
- INTS6 (integrator complex subunit 6)
- HSPA5 (heat shock protein family A (Hsp70) member 5)
- RPS27A (ribosomal protein S27a)
- RPS23 (ribosomal protein S23)
- RPL31 (ribosomal protein L31)
- RPS12 (ribosomal protein S12)
- RPS29 (ribosomal protein S29)
- CTSD (cathepsin D)
- ATG7 (autophagy related 7)
- RPS13 (ribosomal protein S13)
- MCL1 (MCL1 apoptosis regulator, BCL2 family member)
- RPS17 (ribosomal protein S17)
- WSB1 (WD repeat and SOCS box containing 1)
- GNB1 (G protein subunit beta 1)
- RPLP1 (ribosomal protein lateral stalk subunit P1)
- AKAP12 (A-kinase anchoring protein 12)
- RPL37 (ribosomal protein L37)
- MACF1 (microtubule actin crosslinking factor 1)
- RPS14 (ribosomal protein S14)
- EGFR (epidermal growth factor receptor)
- RPS3 (ribosomal protein S3)
- P4HB (prolyl 4-hydroxylase subunit beta)
- TPM1 (tropomyosin 1)
- HMGA1 (high mobility group AT-hook 1)
- PLEKHG2 (pleckstrin homology and RhoGEF domain containing G2)
- HSPG2 (heparan sulfate proteoglycan 2)
- HMGA2 (high mobility group AT-hook 2)
- RPL9 (ribosomal protein L9)
- SDK1 (sidekick cell adhesion molecule 1)
- RNF220 (ring finger protein 220)
- RPS10 (ribosomal protein S10)
- RPL38 (ribosomal protein L38)
- HIVEP3 (HIVEP zinc finger 3)
- NPAS2 (neuronal PAS domain protein 2)
- SETX (senataxin)
- RPL36A (ribosomal protein L36a)
- RPL28 (ribosomal protein L28)
- TPT1 (tumor protein, translationally-controlled 1)
- EIF3K (eukaryotic translation initiation factor 3 subunit K)
- SERPINE1 (serpin family E member 1)
- MTHFD1L (methylenetetrahydrofolate dehydrogenase (NADP+ dependent) 1 like)
- RPS6 (ribosomal protein S6)
- WWTR1 (WW domain containing transcription regulator 1)
- RPS20 (ribosomal protein S20)
- CUX1 (cut like homeobox 1)
- RPS5 (ribosomal protein S5)
- ACTG1 (actin gamma 1)
- RSU1 (Ras suppressor protein 1)
- MYO1E (myosin IE)
- TBCA (tubulin folding cofactor A)
- UBAP2 (ubiquitin associated protein 2)
- ANKRD11 (ankyrin repeat domain 11)
- AKT2 (AKT serine/threonine kinase 2)
- MSRB3 (methionine sulfoxide reductase B3)
- ZSWIM6 (zinc finger SWIM-type containing 6)
- AGAP1 (ArfGAP with GTPase domain, ankyrin repeat and PH domain 1)
- RPL34 (ribosomal protein L34)
- HM13 (histocompatibility minor 13)
- LRRFIP1 (LRR binding FLII interacting protein 1)
- LPP (LIM domain containing preferred translocation partner in lipoma)
- PITPNC1 (phosphatidylinositol transfer protein cytoplasmic 1)
- NHSL1 (NHS like 1)
- PDLIM5 (PDZ and LIM domain 5)
- RPL5 (ribosomal protein L5)
- RBCK1 (RANBP2-type and C3HC4-type zinc finger containing 1)
- EXT1 (exostosin glycosyltransferase 1)
- FBXO11 (F-box protein 11)
- TNS3 (tensin 3)
- RAD51B (RAD51 paralog B)
- SUPT3H (SPT3 homolog, SAGA and STAGA complex component)
- LRCH3 (leucine rich repeats and calponin homology domain containing 3)
- EHBP1 (EH domain binding protein 1)
- RPL23 (ribosomal protein L23)
- LIMS1 (LIM zinc finger domain containing 1)
- RPS15 (ribosomal protein S15)
- TANC2 (tetratricopeptide repeat, ankyrin repeat and coiled-coil containing 2)
- MYO10 (myosin X)
- ENO2 (enolase 2)
- ZFAND3 (zinc finger AN1-type containing 3)
- PFN1 (profilin 1)
- TPM4 (tropomyosin 4)
- RACK1 (receptor for activated C kinase 1)

Gene set: Tirabrutinib (hydrochloride)_PANC-1
Tirabrutinib (hydrochloride) perturbation in PANC-1 cell line (Tahoe Therapeutics)
